Organism: Rattus norvegicus
Source: Enrichr library DrugMatrix
Set type: genes differentially expressed in rat or human cells and tissues after a compound
Resource: https://ntp.niehs.nih.gov/drugmatrix/

Up-regulated or higher (288):
Ints13, Psat1, Grn, Psmd2, Gars1, Hbs1l, Zfp36l1, Pnpla2, Uba2, Ppp2r1b, Ppif, Hmga2, Nploc4, Smim14, Hspa8, Bud31, Eif4e2, Glmp, Klc1, Triobp, Nqo1, Sdcbp, Uap1l1, Kansl2, Tecpr1,
Tprg1l, Mrpl28, G6pd, Hnrnpm, Mthfd2, Nedd8, HIAT1, Cyp51, Cyp2c6, Srm, Cdr2, Fcf1, Pmvk, Copa, Rpl12, Pitrm1, Sf3b2, Rnf7, Wdr12, Psmd5, LOC302085, Jtb, Mecp2, Pef1, Gsta2,
Vps11, Rheb, Tbca, Fmo5, Actl6a, Mbd3, Sars1, Yrdc, Hspbp1, Ciapin1, Timm10, Plpp5, Psmb7, Dnttip2, Ugt2b15, Psmd4, Pck1, Rpl23, Epcam, Fads3, Glod5, Cyb5b, Cdkn1a, Stbd1, Fads1,
Chac1, Tram1, Snx3, RGD1565157, Dlat, Psmc1, Lsm14a, C1qbp, Gstp1, Micos10, Adm, Tmem147, Snx5, Pmm2, Egln1, Cyp3a23-3a1, Pgam1, Atad3a, Pfdn1, Cdc42, Sec22b, Tceal9, Ddi2, Vps29, Fkbp1a,
C18h18orf32, Gdi2, Acy1, Sdf2l1, Lcn2, Nifk, Rbbp6, Dennd5a, Lrrfip2, Lypla2, Fetub, Rpl6, Gnptg, Idi1, Ssr2, Bri3, Slc16a6, Prdx1, Mknk1, Cops4, Sub1, Mat1a, Serp1, Cox5a, Serpina3c,
Atp6v1h, Spcs3, Npc2, Nxt1, Mrpl9, Zfp36l2, Tspan3, Cdk11bl1, Acsl4, Plin3, Vdac2, Hip1r, Apoc1, Rnasek, Bax, Npm1, Trappc13, Rraga, Manba, Hmox1, Bzw1, Lamtor1, Fam98a, Map2k1, Dohh,
Itih3, Mrfap1, Ccng1, Ran, RGD1563521, Timm23, Psmc5, Col4a1, Emc10, Gtpbp2, Atp5mc3, Tmed9, Ldha, Med1, Atp6v0b, Atp6ap2, Enpep, Ubqln1, Ivns1abp, Mat2b, Calm2, Rpf2, Psmd3, Nlgn2, LOC100912041,
Rnh1, Mrps24, Larp4b, Atp6v1f, Adprs, Etf1, Txndc12, Phb2, Pdcd6, Psph, Nomo1, Rbm8a, Btg3, Gspt1, Msmo1, Sert1, Polr2g, Pcbp1, Pttg1ip, Mrto4, Pfdn5, Osgin1, Ankrd13c, Naxd, Adora3,
Lsm5, Dynll2, Atp5pb, Ndufa5, Ubl4a, Ppa1, Mvd, Btg2, Tmem9b, Fth1, Apoa2, Slc3a2, Shmt2, Ctsl, Tmem254, Vps36, Zranb2, Ppp1cc, Mrpl17, Slc48a1, Lyar, Btbd10, Ipo4, Sc5d, Rack1,
Cebpd, Rnf10, Gadd45a, Dot1l, Lars1, Cycs, Ints14, Echdc1, Ube2b, Ube2v2, Tat, Eif4ebp1, Oser1, Tomm22, Banf1, Mapk6, Rps10, Gar1, Atp6v1a, Psme3, Pum3, Trappc2l, Arl2bp, Ammecr1l, Tnfrsf12a,
Abcb11, Ipo7, Ppp1cb, Dsp, Wbp2, Mdh2, Nsun2, Ddx27, Rps20, Plat, Taldo1, Emc6, Iars1, Asns, Cisd1, Spp2, Cc2d1b, Gfer, Yars1, Atp6v1c1, Orm1, Thada, Ugdh, RGD1561181, Tmem38b,
Hmgcs1, Polr2c, Psma6, Hspb8, Cuta, Mthfd1l, Cd63, Cul3, Ppm1b, Vegfa, Ap2m1, Ifrd1, Tmem97

Down-regulated or lower (312):
Carhsp1 Psma4 Snw1 Haao Psme2 Ndufb7 Tgm2 C2 Acaa2 Tmem14c Cbr4 Rpsa Arf4 Tm9sf1 Ak3 S100a10 Pabir1 Frk Sod2 Tagln Prps1 Cdc50a Nit1 Cyp2c22 Vps51
C3 Arpin Atp5mc2 Anp32a Serpina10 Rpl29 Cnp Park7 Qki Khk Hrg Ninj1 Eef1g Lman1 Rab17 Rpl32 Rras Pon2 Rpl10a Rps15 Dars1 Fbxw5 Clta Lias Sh3bgr
Vtn Esd Plbd2 Dstn Tceal8 LOC100125365 Cavin3 Ndufa3 Cldn3 F5 Kpna3 Pyroxd2 Creg1 Lgals3 Anxa5 Nudt18 Mogs Clu Rarres2 Pgls Tsc22d1 Snrnp27 Zwint Lamtor2 Itm2c
Son Stmp1 Tgoln2 Lamp2 Mtarc2 F10 Auh Wdr1 Klf6 Eif3h Gnb1 Hadhb Wsb2 Tsen34 Cops9 Psenen Ybx1 Cdh17 Ttn Sod1 Furin Cideb Ube2g1 Fam120a Cxcl9
Eef1b2 Tpm4 Tacr1 Ethe1 S100a16 Cdh1 Etfb Serping1 Atp5f1d Irf7 Vps25 Gstm1 Gsta3 Wfdc2 Agrn Bola1 Sdhd Cidea Prr13 Usp3 Azgp1 Btbd2 Swi5 Pnp Uqcrh C13h1orf115
Mrps33 Ppfibp1 Ugp2 Cfi Adtrp Nipsnap3a Stap2 Ccl2 Arl6ip5 Hcfc1r1 Znrf1 Ybx3 Copb2 Ei24 Depp1 Mif Rps11 Bcap31 Hmgn1 Atp5f1c Urah P4hb Sptbn1 Myadm Cyp4f6
Tagln2 Rnase4 Rps5 UGT1A6 Cyp1a2 Cpb2 Plcg1 Rbbp7 Gc Tm4sf4 Glul Fam162a Dnajc3 Mxd4 Psmb4 Parp16 Bnip3l Mrpl18 Tmem205 Iftap Dhrs1 Psme1 Gpm6a Comt Kcna2
Dio3 Canx Pigr Ephx1 Tubb5 Cyp2f4 Nrep Mrpl10 Mgst1 Hint3 Hp Bsg Ppdpf Decr1 Cox17 Stmn1 Arhgap8 Mgmt Irf2bpl Proc Selenow Srrm2 Mrps23 Tmem223 C1s
Yipf1 Papolb Clcc1 HSD3B Bmp1 Psmb9 Apoe Washc3 Paics Aldh3a2 Tes Pgrmc1 RGD1564906 Skap2 Serpina3m Psmg1 Selenbp1 Olig1 Tmem176a Glod4 Rpl10 Ppp1r14a Serpina3n Fkbp11 Sox4
Dync1i2 Hsd17b6 Cnn3 LOC120101643 Sult1a1 Irf1 Trak2 Copz1 Akr1c14 Slc40a1 Gbe1 Csrp1 Ptgr1 Rbp1 Slc4a4 Lamp1 Psmb3 Map2k5 Acadl Psmb10 Nfe2l2 Snrpb Pdlim1 Atp5mc1 Pold4
Mst1 Tcp1 Cp Septin2 Mrps18b Mrpl52 Churc1 Lcat Tuba1b Thtpa Ldhal1 Rps8 Cyp2e1 Nme2 Slc22a18 Txn1 LOC100910973 Enpp3 Tubb4b Ilk Urod Srd5a1 Akr7a3 Asgr1 Vdac3
Pdk1 Flna Rhoc Ebpl Lage3 Dnaja2 Ca3 Ang Prdx4 Rnaset2 Apoa1 Itgb1 Lsr Pgap6 Btf3 Adi1 Babam2 Timm8a1 Trap1 Pecr Gypc Atp5mf Pah Hnrnpk Slc39a4
As3mt Selenop Pgk1 Rsad2 Vmp1 Cxcl11 Cr1l Gamt Cxcl16 Lyplal1 Sec11a

Gene list: Griseofulvin-75 uM in DMSO-Rat-Primary rat hepatocytes-0.67d
